Organism: Mus musculus
Source: Enrichr library Drug Perturbations from GEO 2014
Set type: genes differentially expressed after treatment with a drug or compound
Resource: http://www.ncbi.nlm.nih.gov/geo/

Up-regulated or higher (87):
Gatm, Gm16489, Dcaf1, Prl2c3, Mgat4c, Cdh10, Krt36, Nim1k, Gzme, 4930512B01Rik, Pierce1, Zfp961, Wee2, Cep170, Ptprz1, Tnfsf4, Lhx5, 1700095B10Rik, Ppp6r2, Ankrd69, Rhag, Nlrp9c, Sall3, Mageb4, Krtap5-2,
A230006K03Rik, A430057O09, Rgs18, Neurod4, Cd4, Ddit4, Tmc5, Ros1, Zfp804b, Gm5114, Mboat2, 1700087M22Rik, Elavl4, 1700121L16Rik, Etl4, Klrb1b, Slc38a11, Pdlim3, Mal, Ranbp17, Nmur2, Pvalb, Or8b1c, Adamtsl1, Trib3,
Mir9-2hg, Pcdh11x, Or2n1e, Or51a6, Ccdc13, Adgre1, Ca6, Slc8a1, Lrrd1, Akap4, Pfkl, Chil5, Psph, Lgr5, Sptb, Colgalt2, Slfn1, Rspo3, D330005C11Rik, Cfd, Efcc1, Smug1, Rasl10b, Prl2c5, Bnip3,
Hey2, Cyp4b1, Lin7a, N4bp2, Vil1, Or7g33, Or7g25, Hoxb8, H2bw2, Yipf7, Or8c15, Or52n20

Down-regulated or lower (90):
- Dntt (deoxynucleotidyltransferase, terminal)
- Gm5347 (predicted gene 5347)
- Defa-rs2 (defensin, alpha, related sequence 2)
- 4933427D06Rik (RIKEN cDNA 4933427D06 gene)
- Il10rb (interleukin 10 receptor, beta)
- Kbtbd7 (kelch repeat and BTB (POZ) domain containing 7)
- Tmod2 (tropomodulin 2)
- Or56a3 (olfactory receptor family 56 subfamily A member 3)
- Serpinb3d (serine (or cysteine) peptidase inhibitor, clade B (ovalbumin), member 3D)
- Nsd1 (nuclear receptor-binding SET-domain protein 1)
- Mixl1 (Mix paired-like homeobox)
- Tnpo3 (transportin 3)
- 5330416C01Rik (RIKEN cDNA 5330416C01 gene)
- Serpina7 (serine (or cysteine) peptidase inhibitor, clade A (alpha-1 antiproteinase, antitrypsin), member 7)
- Kcnmb4 (potassium large conductance calcium-activated channel, subfamily M, beta member 4)
- Hrnr (hornerin)
- Pramel4 (PRAME like 4)
- Pdzd11 (PDZ domain containing 11)
- Or5d38 (olfactory receptor family 5 subfamily D member 38)
- Vmn1r29 (vomeronasal 1 receptor 29)
- Ms4a8a (membrane-spanning 4-domains, subfamily A, member 8A)
- Rap1gds1 (RAP1, GTP-GDP dissociation stimulator 1)
- 2810404F17Rik (RIKEN cDNA 2810404F17 gene)
- Mustn1 (musculoskeletal, embryonic nuclear protein 1)
- Nebl (nebulette)
- Otud7a (OTU domain containing 7A)
- Or4c109 (olfactory receptor family 4 subfamily C member 109)
- Or7e175 (olfactory receptor family 7 subfamily E member 175)
- Slc16a11 (solute carrier family 16 (monocarboxylic acid transporters), member 11)
- Spdye4a (speedy/RINGO cell cycle regulator family, member E4A)
- Or14c43 (olfactory receptor family 14 subfamily C member 43)
- Pnliprp1 (pancreatic lipase related protein 1)
- Fut9 (fucosyltransferase 9)
- Or6aa1 (olfactory receptor family 6 subfamily AA member 1)
- Tns4 (tensin 4)
- Slc7a13 (solute carrier family 7, (cationic amino acid transporter, y+ system) member 13)
- Nxpe3 (neurexophilin and PC-esterase domain family, member 3)
- B130020M22RIK
- Syn3 (synapsin III)
- Lrp1b (low density lipoprotein-related protein 1B)
- Anxa8 (annexin A8)
- Albfm1 (albumin superfamily member 1)
- Apob (apolipoprotein B)
- Atp8b1 (ATPase, class I, type 8B, member 1)
- Or10al6 (olfactory receptor family 10 subfamily AL member 6)
- Csnk2a2ip (casein kinase 2, alpha prime interacting protein)
- Klra19 (killer cell lectin-like receptor, subfamily A, member 19)
- Rnase1 (ribonuclease, RNase A family, 1 (pancreatic))
- Dusp15 (dual specificity phosphatase-like 15)
- 5930422O12Rik (RIKEN cDNA 5930422O12 gene)
- Syne1 (spectrin repeat containing, nuclear envelope 1)
- Or4c118 (olfactory receptor family 4 subfamily C member 118)
- Krt42 (keratin 42)
- Gimap3 (GTPase, IMAP family member 3)
- Or7g27 (olfactory receptor family 7 subfamily G member 27)
- A430036H03Rik (RIKEN cDNA A430036H03 gene)
- Sgip1 (SH3-domain GRB2-like (endophilin) interacting protein 1)
- Lce1i (late cornified envelope 1I)
- Cacna1d (calcium channel, voltage-dependent, L type, alpha 1D subunit)
- Or8b1b (olfactory receptor family 8 subfamily B member 1B)
- Vat1l (vesicle amine transport protein 1 like)
- Elmo1 (engulfment and cell motility 1)
- Cemip (cell migration inducing protein, hyaluronan binding)
- Slc43a2 (solute carrier family 43, member 2)
- Gm9758 (predicted gene 9758)
- Bcas3 (BCAS3 microtubule associated cell migration factor)
- Prl5a1 (prolactin family 5, subfamily a, member 1)
- Orm3 (orosomucoid 3)
- Bltp1 (bridge-like lipid transfer protein family member 1)
- Itga1 (integrin alpha 1)
- Gjb2 (gap junction protein, beta 2)
- Rgs5 (regulator of G-protein signaling 5)
- 4930480K23Rik (RIKEN cDNA 4930480K23 gene)
- Gm20172 (predicted gene, 20172)
- 9530026P05Rik (RIKEN cDNA 9530026P05 gene)
- Sfrp4 (secreted frizzled-related protein 4)
- Fip1l1 (factor interacting with PAPOLA and CPSF1)
- Ugt2b5 (UDP glucuronosyltransferase 2 family, polypeptide B5)
- Armcx5 (armadillo repeat containing, X-linked 5)
- Zc3h11d (zinc finger CCCH-type containing 11D)
- Krtap6-7 (keratin associated protein 6-7)
- Vmn1r83 (vomeronasal 1 receptor 83)
- Shisa9 (shisa family member 9)
- Sema3a (sema domain, immunoglobulin domain (Ig), short basic domain, secreted, (semaphorin) 3A)
- Mmd2 (monocyte to macrophage differentiation-associated 2)
- 4930529I22Rik (RIKEN cDNA 4930529I22 gene)
- Afap1l2 (actin filament associated protein 1-like 2)
- Nlrp6 (NLR family, pyrin domain containing 6)
- Sf1 (splicing factor 1)
- Sez6 (seizure related gene 6)

Gene list: sirolimus mus musculus gpl7202 gse27784 chdir
Study: GSE27784
